Gene set: BRD-K35424586_-666_A375_6.0_h_10.0_um
Species: Homo sapiens
Database: Harmonizome dataset LINCS L1000 CMAP Signatures of Differentially Expressed Genes for Small Molecules
Set type: small molecule perturbation
Association: gene-small molecule associations by differential expression of gene following small molecule perturbation
Measurement: gene expression by L1000 assay

Increased expression (86):
IFI44L LMCD1 CHIC2 MCAM SRGN CTSZ S100A8 STC2 ALCAM RHOB DLC1 ITGAM SFN S100A4 CLIC4 PLS1 IFIT1 KRT23 CDC42 MMP1 HBB FBP1 CXCL1 TMEM45A PDGFRA
CHI3L1 INPP4B BTG1 RGS2 RPL38 PALLD DUSP10 IFI6 NEDD9 PTGIS LAPTM5 MX1 CCNA1 MALL ALOX5AP IFI27 LXN TIAM1 FOSB DEPP1 LGALS1 CXCL8 CCN2 WIF1 DCN
PTX3 SOX10 LUM OLFM4 AKR1C3 CD93 AOPEP NNMT C4BPA TPD52L1 CFI TMEM14A IER3 RCAN1 SOX4 ADGRE5 IL1B SMAD3 TM4SF1 PLAC8 ISG15 NFIL3 MMP7 GDF15 DDAH1
SYT11 PLA2G2A GSN TSPAN13 TSC22D1 1060P11.3 H2AC6 MAP2K6 MTUS1 CNN3 VTCN1

Decreased expression (17):
- AKAP8 (A-kinase anchoring protein 8)
- BMP2 (bone morphogenetic protein 2)
- CCND1 (cyclin D1)
- CXCL9 (C-X-C motif chemokine ligand 9)
- DDX39A (DExD-box helicase 39A)
- DKC1 (dyskerin pseudouridine synthase 1)
- FKBP11 (FKBP prolyl isomerase 11)
- GAL (galanin and GMAP prepropeptide)
- IFRD2 (interferon related developmental regulator 2)
- NCLN (nicalin)
- SHB (SH2 domain containing adaptor protein B)
- STX4 (syntaxin 4)
- TCF4 (transcription factor 4)
- TIMM13 (translocase of inner mitochondrial membrane 13)
- TLCD3A (TLC domain containing 3A)
- UBE2J1 (ubiquitin conjugating enzyme E2 J1)
- WT1 (WT1 transcription factor)
